GSE71529,GSE71558 1 V 0 DOXORUBICIN MOUSE
Mus musculus, Enrichr library RummaGEO DrugPerturbations 2025

Study: GSE71529, GSE71558
Set type: genes differentially expressed after treatment with a drug or compound
Resource: https://rummageo.com/

Up-regulated or higher (841):
Mid2, Col8a1, Thg1l, Fgf9, Vdac2, Cep55, Brs3, Alg5, Cacul1, Tent4b, Gpc6, Prkacb, Nptx2, Glrx, Tmem35a, Acat1, Hs6st2, Zgrf1, Atp5f1c, Itm2a, Heyl, Polr1g, Nfs1, Ptgr1, Ube2j1,
Vcan, Prex2, Dsg2, Kcnip3, Fastkd3, Sdr39u1, Atp5mc3, Adamts1, Pdzd8, Cxadr, Ift57, Adamtsl3, Patj, Uhrf1, Septin2, Ankrd1, Hbs1l, Tvp23b, Cops4, Klf13, Cdh10, Morn4, Slc38a2, Cldn23, Plod1,
Wee1, Rasgrp3, P4ha1, Rgs4, Serpinf1, Ramac, Shisa6, Htatsf1, Snrpa1, Rac1, Ppic, Nckap1, Asb5, Nectin2, Galnt18, Grem2, Pcdh9, Enah, Paip2b, Aspn, Asf1a, Igfbp7, Col2a1, Cap2, Col4a5,
Cct2, Rptn, Stxbp4, Epb41, Mfsd2a, Zmym2, Ccdc3, Rhobtb2, Scpep1, Tacc1, Ina, Krt1, Paip2, Angpt1, Fzd4, Ccdc80, Nucb2, Exosc1, Col4a1, Dnajc3, Dnajc10, Ptgs1, Exoc5, Rassf5, Syde2,
Rhbdd1, Nek7, Serinc2, Ptpn4, Prps1, Tusc3, Slc7a5, Sun1, Isoc1, Gpc4, Prdx4, Mmp16, Parm1, Dbt, Ptp4a2, Col19a1, Ell3, Luzp2, Slc16a3, Hbp1, Slc71a2, Iah1, Lrp8, Hycc1, P3h3,
Maoa, Rpl36a, Hoxa10, Tor1aip2, Gpc3, Ing1, Rps25, Cpd, Dennd5b, Pdlim1, Mpc1, Cnpy4, Gpx1, Agbl2, Aff3, Aasdhppt, Ephb4, Atp5mc1, Crlf3, Fabp3, Ptprz1, Plekha2, Cemip2, C1qbp, Slc16a13,
Selenof, Mgll, Uqcr11, Prnp, Bnip3, Penk, Ehd2, Manf, Bicd2, Nars1, Isl1, Suclg2, Noa1, Spag1, Tgfbi, Slc4a8, Ulk2, Mpc2, Farsb, Top2b, Sema3b, Eya4, Rpl5, Cep83, Mars1,
Rrp12, Ptprd, Pcdh18, Ltbp4, Krtap3-1, Khsrp, Adh7, Myl9, Ppia, Kdelr2, Gls2, Atp2c1, Cav1, Med29, Astn2, Tcp1, Pitrm1, Myct1, Fkbp14, Dnah3, Cog6, Acan, Tmem123, Fmod, Nr2f2,
Dock7, Pgm2l1, Ccz1, Trappc13, Tfpi, Prss33, Mfap5, Tmem59, Gfra4, Fzd6, Otud7a, Brk1, Cavin3, Gcsh, Atp6v1c1, Lama4, Bmper, Acp3, Tceanc2, Pla2g12a, Lrrc4c, Kif20b, Mpp1, Ccrl2, Fbxo3, Baalc,
Wdr75, Uqcrc2, Ywhaq, Usp25, Cdh17, Cavin2, Niban1, Rmnd5a, Gpt2, Glcci1, Slc25a12, Prdx5, Ecpas, Oxct1, Slc35b4, Pak1, Plekhb1, Rbp4, Reep1, Fabp7, S100pbp, Tpi1, Clstn3, Ppp1r3b, Tbc1d4,
Cybc1, Ecscr, Ect2, Nup85, Rflnb, Apbb1ip, Ctsl, Blvrb, Sh3glb1, Cpe, Lifr, Agtrap, Thbs4, Ccdc117, Nbdy, Nsdhl, Ntan1, Grb14, Rspo3, Klf11, Calml4, Tceal3, Fbxl5, Atic, Itgav,
Fez2, Map2k1, Fyn, Zdhhc16, B2m, Acsbg1, Slc7a3, Rpa1, Aph1b, N4bp2, Gatm, Pcsk9, Itm2b, Adam12, Fads3, Tent4a, Postn, Tars1, Arhgap36, Edil3, Emx2, Ckap2, Prkdc, Hmgn2, Cdc25a,
Nt5e, Fn1, Raf1, Impa2, Trip4, Tram2, Mapk12, Maob, Slc4a7, Gdf11, Crot, Ak4, Prepl, Anxa5, Prelp, Emilin2, Pdgfrb, Cbr1, Ccdc6, Rell1, Manea, Ak6, Scrn1, Tcfl5, Pou3f4,
Tmem109, Col1a2, Pcyox1, Atp13a4, Nt5c2, Nrep, Slc25a4, Gemin5, Vamp3, Auh, Nt5c3, C1qtnf12, Tmeff1, Hnrnpr, Crim1, Dstn, Acvr2a, C1qtnf3, Matn2, Mttp, Tatdn2, Tnmd, Ago3, Fam217b, Csrp2,
Xaf1, Jmy, Lgalsl, Nid1, Paqr8, Tmod2, Cox18, Eef1a1, Pde4b, Slc1a3, Oat, Jag1, Iqgap2, Kctd12, Mfsd11, Vrk2, Dusp4, Tspan2, Ndufs5, Arhgef19, Patz1, Cacybp, Camsap2, Snca, Stmn1,
Dgkz, Hspd1, Setd3, Rbbp7, Cmpk1, Htr4, Nop58, Cdc23, Ctsc, Lrrc75b, Tlcd3a, Tgfb3, Lrrn4cl, Miip, Smc6, Tmeff2, Commd1, Pik3c2a, Loxl3, Fam171b, Sod2, Tubgcp5, Amacr, Bcas3, Map4k2,
Ywhae, Rpl23, Glce, Vcam1, Pcmt1, Copz2, Srp9, Apba1, Nufip2, Stt3a, Hcst, Pgrmc1, Fam114a1, Slc17a5, Hdlbp, Rnase4, Bgn, Eif5a2, Gss, Mthfd2, Prrx1, Slc8b1, Bzw2, Rpl14, Chmp4c,
Loxl4, Smoc2, Eef2k, Fstl1, Ctdspl, Sae1, Ppfibp1, Dnmbp, Nudt14, Calcoco1, Lman1, Acta2, Mab21l1, Prkar1b, Fstl3, Habp4, Acot13, Emp1, Tomm20, Gpatch11, Pcdh11x, Rnf167, Tcp11l2, Ivl, Rpl22,
Arrdc4, Dmkn, Papss1, Prss23, Xcr1, Pla2g7, Cdk14, Ptprb, Bpnt1, Plac8, Eif3e, Apob, Pgk1, Cilk1, Samhd1, Azin1, Hsph1, Cox7a2l, Ap1ar, Cdc42ep1, Atad5, Hinfp, Pigr, Ndufv2, Gtf2a2,
Mgp, Camk2g, Ugp2, Dr1, Arhgap5, Fktn, Styk1, Erp44, Psph, Slc7a6, Cdkn2aip, Tsr2, Slc27a4, Hacd4, Urgcp, Prune2, Selenos, Pcolce2, Xpot, Asns, Rexo2, Mthfd1l, Tmem50a, Gyg1, Cyria,
Dmd, Adm, Tmem106b, Lhx8, Sema3d, Rhoa, Stard7, Hspb2, Nupr1, Rex1bd, Mtnr1b, Atl3, Sparc, Dap, Slc1a6, Mtus1, Golim4, Tgm2, Lmo4, Efemp1, Nr2c1, Dynlt3, Kitl, Adamts12, Knl1,
Rpl22l1, Trnp1, Timm17a, Spopl, F2r, Cnih1, Npr1, RNF113A, Stbd1, Mmp10, Bltp1, Tent5b, Dcaf13, Tgfb1i1, Itga8, Cops3, Mtdh, Crct1, Dio2, Arl1, Rpl30, Sgcd, Tbc1d8b, Stmn2, Gas2l3,
Atpsckmt, Fgfbp3, Pdgfrl, Nolc1, Chst15, Irf7, Rpl11, Mdfic, Npdc1, Mrpl42, Cdo1, Arl6ip1, Hmcn1, Rhbdl2, Rpl7, Calm1, Fhl1, Cacna2d1, Map1a, Relch, Lgals3, Tpx2, Mrps21, Esd, Gng12,
Igdcc4, Mms19, Prrt1b, Tram1, Cstl1, Eid1, Mia3, P4ha3, S100a11, Tll1, Tmcc2, Tinag, Cfap100, Tg, Slc6a17, Eng, Pold2, Ctsk, Ramp3, Six2, Csrp1, Unc5c, Ide, Cep295nl, Slc44a2,
Galnt7, Zbtb4, Des, Lox, Foxf1, Rnf13, Zmynd11, Pi4k2b, Dnajc25, Col11a1, Mia2, Lin9, Tbl1xr1, Dis3, Lrrk2, Shroom1, Leprot, Brinp1, Tspan7, Spcs1, Rgr, Ephx2, Slc38a6, Mrpl30, Pdia3,
Snrpd2, Rrm1, Sulf1, Col6a3, Hepacam2, Tmem121b, Eci2, Adi1, Sec23a, Col12a1, Col15a1, Nyap2, Tmx3, Acadsb, Gpd1l, Kctd20, Cop1, Larp7, Fbln5, Pdia5, Parva, Sh3d19, Nhsl3, Idua, Elavl2,
Aldh1l2, Capza1, Mzt1, Pnma8b, Snx6, Igfbp2, G3bp1, Ro60, Rwdd1, Ccdc127, Eno3, Nin, Alpi, Gpr137b, Arhgef28, Lrrtm2, Cdh11, Nexn, Pcdh1, Gars1, Tars3, Dact1, Lmo7, Dmxl2, Mxra8,
Pdpn, Rplp0, Poldip3, Anxa4, Aldh6a1, Sdc3, Bud31, Cxcl14, Glul, Lhfpl1, Tgfbr1, Slc1a4, Cd200, Eomes, Fkbp7, Nrn1, Nudcd3, Fermt2, Dgkk, Rigi, Ext2, Aimp2, Tpm2, Bcat1, Cnn1,
Pcna, Cebpa, Tmtc2, Synpo2, Grid2, As3mt, Mycl, H1f1, Uts2r, Fgl2, Psat1, Sema3a, Scn9a, Idh1, Lonrf3, Tmsb4x, Morc4, Tchh, Nppb, Adamts6, Cyp1b1, Cct4, Gcnt4, Itgbl1, Tor1aip1,
Slc39a10, Cdkl1, Idh3a, Smc5, Amfr, Twnk, Rps4x, Dipk2a, Eef1akmt1, Klhl28, Dnaaf8, C1ql3, Haus6, Crtap, Smim7, Snap23, Arhgap24, Aplnr, Sorbs2, Kif5c, Hdac1, Qpctl, Padi4, Tex15, Mcmbp,
Tpr, Slc7a11, Cers5, Jak2, Creb3l1, Igf2bp3, Gk5, Tceal8, Ddx59, Nell2, Bag2, Erln, Hapln1, Snx7, Rrm2, Slc25a5, Fbxo44, Zfp354a, Oxr1, Scg3, Tnik, Thbs1, Dpep3, Ltbr, Abce1,
Rab3b, Hspa5, Fabp5, Npy1r, Setdb1, Samd7, Cct6a, Col3a1, Socs2, Vps26b, Actg2, Ripk2, Xkr8, Sdad1, Abr, Selenot, Bckdhb, Tmem38a, Kat2b, Antxr2, Pxdn, Ostn, Cdr2, Vldlr, Sirt2,
Ltbp1, Acta1, Rfk, Me1, Pmp22, Gask1b, Npr3, Exoc7, Col5a2, F9, Slc2a10, Ids, Dkk2, Ak3, Myh11, Slc26a7, Ipo5, Cthrc1, Colec12, Pwwp3b, Casr, Antxr1, Plce1, Igfbp6, Pitpnm3,
Nsun2, Hand2, Degs1, Meox2, Dnajc21, Specc1, S100a4, Pls3, Tnfrsf1b, Calm2, Ppp2r2b, Nap1l1, S100a10, Mknk1, Cracd

Down-regulated or lower (843):
Hjurp, Skic3, Epha2, Max, Med11, Cyb561a3, Atp13a2, Mat2a, Repin1, Ccm2, Msx2, Srrm2, Tmem63b, Stx11, Snx27, St3gal4, Rab40c, Ift27, Apoc2, Lmo1, Nmnat2, Ppp2r2c, Stard13, Arsk, Cdc42se1,
Adcy1, Tram1l1, Tpm1, Tnn, Stab1, Tnfaip3, Nfatc2, Cdk18, Slk, Smcr8, Mgat5, Sesn2, Ripk3, Kidins220, Abl2, Uqcc6, Fndc9, Fgd6, C3ar1, Slc1a5, Ccbe1, Sbno2, Tuba1c, Atosa, Celf5,
Tro, Sorbs1, Fbxo28, Mri1, Gldn, Tmem176a, Nab2, Top3b, Itgb4, Smad3, Cd68, Dusp5, Ntn1, Plekhm2, Gxylt1, Pla2g6, Cd276, Elmo2, Ttc28, Sema5a, Klhl40, Mta2, Dock2, Alad, Slc27a1,
Ccn1, Hif1an, Nod2, Irf6, Slc43a3, Hnrnpm, Slc19a2, Psd4, Tbx4, Ccnd1, Ggt7, Rbm4, Ctsd, Dlgap4, Zmynd8, Gdf6, Prrc2b, Slc38a1, Myo10, Csk, Mapre3, Cda, Sfswap, Dapk1, Rps27a,
Pitpnc1, C5ar1, Adora2b, C1qa, Dspp, Nfic, Bcl2l1, Txnrd1, Rims2, Ldlr, Egfr, Stard4, Slc17a4, Sdha, Fcgrt, Snx10, Ntn4, Eogt, Snapc1, Nadk, Arhgef40, Rptor, Ttll1, Tubb4b, Gfra1,
Cntrl, Ncoa1, Adhfe1, Lima1, Eeig1, Gprc5a, L3hypdh, Ahcy, Fam180a, Zdhhc18, Rcan1, Noct, Poglut1, Cebpb, Vps13d, Agap1, Ogdh, Herc3, Osbpl3, Ptprn, Cdk9, Zfp618, Nmrk1, Cobl, Micall1,
Mdfi, Zscan25, Bcl6, Tor3a, Ptpn14, Tnfaip2, Mdk, Hoxc6, Mme, Tuba8, Fbf1, Csnk1g1, Phrf1, Ikbip, Ca12, Carnmt1, Oga, Itga2, Tcf7, Rbm38, Dnaja2, Plek2, Dhx33, Prkg2, Elovl1,
Gas7, Tagln2, Tmc6, Upk3b, Fosl2, Mcub, Dctn4, Pdgfb, Arl3, Ppp2r5d, Itga6, Smtn, Mocs1, Ubiad1, Arhgap22, Mark4, B3gat3, Klf9, Plekhh2, Mapk9, Abhd4, Glrx5, Letmd1, Fbxo2, Flcn,
Wnt9a, Sertad1, Serpine1, Dhx34, Cbarp, Rassf7, Alyref, Rai14, Ampd2, Ehd4, Elf4, Hip1r, Mmp13, Ldlrap1, Asah1, Rab31, Smim3, Spock3, Napa, Rbm33, Parvb, Rusc2, Ccdc106, Asap2, Cenpt,
Apobec1, Fuca1, Ccar2, Mcat, Spsb2, Tef, Fus, Mak16, Cstb, Gtf3c1, Ss18l2, Robo3, Lgr5, Vegfa, Chst11, Sh2d3c, Vps37c, Tsnax, Eif6, Dab2ip, Sec16b, Itprip, Ttc38, Ctif, Cops7b,
Col5a3, Rnf225, Sltm, Dusp6, Iffo2, Sack1h, Tns3, Hexa, Sptlc1, Tgfa, Sack1g, Phlda1, Rin1, Cad, Ano6, Phc2, Lamb3, Mmp2, Aff1, Rab35, Ncor2, Glb1, Lhx2, Anpep, Sfxn5,
Ddi2, Apaf1, Wfdc2, Nmnat3, Rap2a, Sh2b1, Gsto1, Mafg, Ccnl2, Tbkbp1, Pttg1ip, Sort1, Kcnh2, Amotl1, Mthfd1, Gcdh, Prdm16, Susd6, Vwc2, Lrfn3, Trio, Irf5, Limk2, Lgr6, Glipr2,
Exoc4, Ctps1, Prr14, Panx1, Cx3cl1, Slc4a11, Angpt2, Cap1, Phldb1, Gabra1, Tal2, Trim16, Rgs2, Arhgdib, S1pr2, Mpzl2, Ano3, Rnf207, Tpst2, Ube2m, Adam8, Sugp2, Adss1, Sulf2, Lynx1,
Meis3, Mast3, Cast, Tor4a, Fbxo33, Man1a, C2cd2, Klhdc7a, Nes, Hmgcr, Kcnab2, Nav2, Prkaa2, Akirin1, Josd2, Tmem171, Spryd4, Fxyd1, Ripk4, Rps9, Anks1b, Frmd6, Gpsm1, Tnfrsf12a, Oaf,
Lrrfip1, Vangl1, Trafd1, Pomgnt2, Gch1, Npy, Taf4b, Rab11fip5, Sacs, Prrc2c, Pdzd2, Sh3bgrl2, Cyfip2, Kremen1, Cnksr1, Lpin3, Mios, Cracr2b, Prpf8, Fcer1g, Lipg, Clcn6, Odc1, Myo18a, Ptgr3,
Sema3f, Tnfsf9, Prkar2a, Hic1, Mlh1, Mrc1, Homer3, Maml1, Klk8, Hebp2, Plxna1, Srd5a2, Fbxw11, Yeats2, Eno2, Aprt, Rassf8, Klrg2, Etv3, Pop4, Trabd2b, Steap3, Snrnp35, Rnd1, Zfr,
Trib1, Plvap, Als2cl, Setd2, Zbtb37, Slc35e4, Dnajc5, Ptpn1, Ell, Pacs2, Mad1l1, Mapkapk3, Rsl24d1, APOBEC3H, Naa80, Mcl1, Pakap, Amdhd1, Mcm3ap, Ak1, Trappc5, Hps1, Dzip1, Slc2a4, Eva1c,
Crtc1, Baiap2l1, Celsr2, Cdkl2, Hoxb9, Grhl3, Pard6g, Cacng7, Ptpn13, Cand2, Tubb6, Ralgds, Srxn1, Etaa1, Irx2, Plekha6, A4galt, Irf3, Ets1, Gchfr, Armcx4, Hyal2, Irf2bp2, St3gal2, Atosb,
Ctss, Rbbp8nl, Zfp513, Hmga2, Masp2, Carhsp1, Or52r1, Prrg4, Aggf1, Glis3, Dlk1, Dnajb5, Stxbp2, Tmem51, Elmo1, Itih2, Wdfy4, Fosl1, Dusp7, Pcsk6, Fam43a, Eml2, Mns1, Ass1, Ndst1,
Zfp90, Lrrc32, Plcxd2, Dalrd3, Cd36, Uggt2, Ddx56, Tnfrsf18, Higd1a, Fam219a, Qrich1, Cmtm3, Lamc2, Slc16a2, Slc26a1, Wnt10a, Palm3, Sytl1, Dido1, Aif1l, Gpx3, Gjb4, Junb, Adcy2, Igf2,
Pip4k2b, Asap1, Cercam, Igsf9b, Npr2, Aacs, Ndufa12, Rgs12, Gpr22, Timp1, Cdip1, Zmiz1, Ctsh, Pou5f2, Cep164, Tsc1, Plcg2, Gtse1, St14, H2ac4, Haus8, Fnip2, Utp20, Tacc2, Sh2b3,
Sema4b, Qpct, Pmm1, Zdhhc12, Camk1g, Actb, Dsc3, Rhobtb3, Cd9, Stk10, Shisa4, Tmem184b, Rpl21, Nbeal2, Micall2, Sdc4, Ank3, Slc37a2, Slc25a20, Aldh1a3, Agrn, Tmem40, Slc7a8, Angptl7, Pm20d1,
Dynlrb1, Laptm5, Gpr150, Ralb, Col18a1, Pak6, Mtmr3, Pbx4, Samd12, Acvrl1, Synm, Spon2, Cttnbp2nl, Egr1, Smurf1, Cyb5r3, Tbx20, Ccdc9, Trp53inp2, Ulk1, Tmem94, Bscl2, Rpl34, Pim1, Irx3,
Sh3pxd2a, Laptm4b, Camta1, Dscam, Procr, Camk2n2, Map3k14, Denr, Plekho2, Gusb, Heph, Git2, Aen, Nxpe2, Inka2, Mlkl, Ndnf, Elk3, Wdr6, Ttc27, Icam1, Trp53i11, Frmd8, Itpripl2, Capg,
Tsc22d1, Slc7a1, Natd1, Card10, Adcy7, B4galt3, Scx, F2rl1, Arhgef4, St3gal1, Pygo2, Il1rl1, Pkn1, Efnb2, Dhps, Sfrp1, Fdft1, Ino80b, Perp, Krt19, Pkp3, Mapk13, Frrs1, Rrad, Arl4c,
Arap3, Scnn1b, Scn4b, Plau, Mapk6, Spp1, Kif17, Hivep2, G6pdx, Polr3d, Col7a1, Lif, Alox5, Psmc1, Pick1, Kpna6, Igfbp5, Pop1, Man2b1, Ankmy1, Cxcl16, Pgm1, Cyth4, Ahr, Rfx7,
Camsap1, Ikbke, Ppp1r14b, Hmox1, Cep250, Bcar3, C1qc, Ralgapa2, Tdg, Osgin1, Ly6e, Slco4a1, Tmbim1, Dmap1, Ier5, Ndst2, Ndufa3, Psrc1, Emc2, Rnf39, Slc6a6, Gjb5, Spry2, Rin2, Gja1,
Cd82, Plcd3, Tmem176b, ZNF205, Ccdc71l, Pigu, Marcksl1, Lactb, Pcgf3, Slc12a4, Mdm2, Pear1, Eid3, Rgl1, Naa40, Src, Aga, Pdzd7, Cdc34, Tyw2, Gadd45gip1, Septin9, Mical2, Nt5dc3, Sfxn2,
St8sia6, Sult4a1, Kdr, Sgms2, Areg, Gas2l1, Upp1, Csf2, Anxa3, Hoxb13, Slc20a1, Snapc5, Litaf, Ccdc97, Hnrnpu, Cdc42bpg, Rufy1, Zfp36, Ptpn23, Bhlhe40, Mafb, Pkd1l1, Olfml3, Csrnp1, Ahnak,
Zswim4, Plaur, Rhob, Psmd8, Fbxl19, Atg9b, Aqp1, Nelfa, Gipc2, Ngf, Rorc, Elapor1, Kdm5c, Epb41l1, Krt7, Arhgef7, Sec23b, Htr2a, Arhgap23, Ccdc85b, Dkk3, Tbc1d8, Serpine2, Pxn, Tsku,
Srgap1, Nyap1, Stau2, Hoxc8, Msln, Ttc9, Map2k3, Notch3, Celf1, Ctsb, Ctnnd1, Hyal1, Hmgcl, Cdkn1a, Gne, Kctd11, Btg2, Bcar1, Sec24c, Sympk, Eif2ak4, Hexd, Sdk1, Fam110c, Cox6b2,
Fah, Nckap1, Zc3h4, Gnptg, Rnf213, Avpi1, Cryab, Eps15l1, Ap1m1, Bmp8a, Artn, Lcp1, Kif16b, Ssh1, Angptl4, Ccdc86, Btrc, Cfap418, Rgs17, E2f4, Mettl25b, Fbxw9, Tirap, Socs5, Acin1,
Eif2ak1, Epg5, Zbtb47, Ppm1f, Araf, POM121C, Gpc1, Il1rn, Cdh6, Cotl1, Slc12a7, Ampd3, Brd4, Dot1l, Ppp1r12b, Peak1, Arf6, Tma7, Hhatl, KIAA0040, Ankrd46, Rps7, Kcnn4, Lsp1, Map3k9,
Celsr1, Zmat3, Tgfbr2, Slc25a48, Mlec, Tnfrsf1a, Ezr, Kmt2b, Vill, Msh6, Pax1, Csf1, Ovca2, Leo1, Rnf181, Jph2, Aebp2, Myo9b
